Fulvestrant_KATO III
Homo sapiens, Harmonizome dataset Tahoe Therapeutics Tahoe 100M Perturbation Atlas

Fulvestrant perturbation in KATO III cell line (Tahoe Therapeutics)

Set type: drug perturbation
Association: gene-drug perturbation associations by differential expression of gene following drug perturbation
Measurement: gene expression by RNA-seq

Increased expression (100):
POTEF LMO7 SLC2A1 LOC102724023 VEGFA FTH1 APLP2 UBC P4HB VMP1 ANXA1 GPRC5A PPP1R15A MBNL1 MACC1 UGCG BCLAF1 ZSWIM6 PCDH1 GDA SETD5 ZCCHC7 HDAC9 TNIK BRD2
MYO1E CLDN7 NHERF1 PCBP2 CLDN4 RNASE1 MUC1 CDK19 PCSK5 AKAP9 TXNIP INTS6 SRRM2 EGR1 LGALS3BP TMF1 HMGCS1 LYZ CCNL1 SRRM1 RNPS1 SLC38A2 ZFP36 NXPH4 TINAGL1
FNIP1 PTBP3 RPL4 TJP1 SLC6A8 LIPH COG6 FOSB MYOF CD24 RPL21 ESYT2 ADAM9 DHFR BAIAP2L1 EDN1 HIVEP2 TBC1D8 NEDD4L FAM13A PHLPP1 LGR4 TTYH3 DST ADAM32
EIF4A2 SRP54 RAB7A SQLE TCF7L2 KDM6A LATS2 PIAS1 PPP3CA SLTM LRP6 DHCR7 AKAP13 CRIM1 SF3A1 MUC3B SYNJ2 SLC7A5 ATF7IP ITGA2 CNOT1 MYEOV NCOR2 ADAM28 CATSPERB

Decreased expression (100):
- HSPA5 (heat shock protein family A (Hsp70) member 5)
- FGFR2 (fibroblast growth factor receptor 2)
- CTNNB1 (catenin beta 1)
- TPT1 (tumor protein, translationally-controlled 1)
- TMSB10 (thymosin beta 10)
- HSP90B1 (heat shock protein 90 beta family member 1)
- KRT18 (keratin 18)
- PTMA (prothymosin alpha)
- AGR2 (anterior gradient 2, protein disulphide isomerase family member)
- CEMIP (cell migration inducing hyaluronidase 1)
- CEACAM6 (CEA cell adhesion molecule 6)
- KRT8 (keratin 8)
- CANX (calnexin)
- RPL35A (ribosomal protein L35a)
- GAPDH (glyceraldehyde-3-phosphate dehydrogenase)
- GMDS (GDP-mannose 4,6-dehydratase)
- PGK1 (phosphoglycerate kinase 1)
- ANXA2 (annexin A2)
- TMSB4X (thymosin beta 4 X-linked)
- EIF1 (eukaryotic translation initiation factor 1)
- HSP90AA1 (heat shock protein 90 alpha family class A member 1)
- TES (testin LIM domain protein)
- ACTN4 (actinin alpha 4)
- TMEM123 (transmembrane protein 123)
- HSP90AB1 (heat shock protein 90 alpha family class B member 1)
- RPL23 (ribosomal protein L23)
- HNRNPA2B1 (heterogeneous nuclear ribonucleoprotein A2/B1)
- HLA-C (major histocompatibility complex, class I, C)
- KDM3A (lysine demethylase 3A)
- GFPT1 (glutamine--fructose-6-phosphate transaminase 1)
- AHNAK (AHNAK nucleoprotein)
- SCD (stearoyl-CoA desaturase)
- RPL26 (ribosomal protein L26)
- EPCAM (epithelial cell adhesion molecule)
- YWHAZ (tyrosine 3-monooxygenase/tryptophan 5-monooxygenase activation protein zeta)
- RBM39 (RNA binding motif protein 39)
- LOC112694756 (uncharaterized LOC112694756)
- YWHAB (tyrosine 3-monooxygenase/tryptophan 5-monooxygenase activation protein beta)
- EZR (ezrin)
- STAT1 (signal transducer and activator of transcription 1)
- RPS24 (ribosomal protein S24)
- HSPD1 (heat shock protein family D (Hsp60) member 1)
- RPS21 (ribosomal protein S21)
- YWHAE (tyrosine 3-monooxygenase/tryptophan 5-monooxygenase activation protein epsilon)
- SLC38A1 (solute carrier family 38 member 1)
- CALM2 (calmodulin 2)
- RPLP1 (ribosomal protein lateral stalk subunit P1)
- KPNB1 (karyopherin subunit beta 1)
- ARL6IP1 (ARL6 interacting reticulophagy regulator 1)
- S100A6 (S100 calcium binding protein A6)
- TFRC (transferrin receptor)
- RRBP1 (ribosome binding protein 1)
- PARP14 (poly(ADP-ribose) polymerase family member 14)
- GARS1 (glycyl-tRNA synthetase 1)
- ARF1 (ARF GTPase 1)
- CTNNA1 (catenin alpha 1)
- RPS3 (ribosomal protein S3)
- S100A10 (S100 calcium binding protein A10)
- RPL12 (ribosomal protein L12)
- EMP1 (epithelial membrane protein 1)
- RPL38 (ribosomal protein L38)
- DEK (DEK proto-oncogene)
- ARFGEF2 (ARF guanine nucleotide exchange factor 2)
- ARCN1 (archain 1 coat protein complex I subunit delta)
- ANLN (anillin, actin binding protein)
- ZFAND3 (zinc finger AN1-type containing 3)
- GNAS (GNAS complex locus)
- MYL12B (myosin light chain 12B)
- TXNRD1 (thioredoxin reductase 1)
- PDIA3 (protein disulfide isomerase family A member 3)
- RPL34 (ribosomal protein L34)
- CLTC (clathrin heavy chain)
- DNAJC3 (DnaJ heat shock protein family (Hsp40) member C3)
- HNRNPU (heterogeneous nuclear ribonucleoprotein U)
- CCDC47 (coiled-coil domain containing 47)
- PRKDC (protein kinase, DNA-activated, catalytic subunit)
- RPS25 (ribosomal protein S25)
- CALR (calreticulin)
- SEL1L (SEL1L adaptor subunit of SYVN1 ubiquitin ligase)
- WDR45B (WD repeat domain 45B)
- ACACA (acetyl-CoA carboxylase alpha)
- RPLP0 (ribosomal protein lateral stalk subunit P0)
- SLC25A36 (solute carrier family 25 member 36)
- TAX1BP1 (Tax1 binding protein 1)
- HM13 (histocompatibility minor 13)
- CBX3 (chromobox 3)
- HMGB1 (high mobility group box 1)
- ATF5 (activating transcription factor 5)
- RPS4X (ribosomal protein S4 X-linked)
- ACTG1 (actin gamma 1)
- TUBB4B (tubulin beta 4B class IVb)
- CALU (calumenin)
- STAU1 (staufen double-stranded RNA binding protein 1)
- PARP4 (poly(ADP-ribose) polymerase family member 4)
- ATXN1 (ataxin 1)
- NPSR1 (neuropeptide S receptor 1)
- HNRNPK (heterogeneous nuclear ribonucleoprotein K)
- RAB1A (RAB1A, member RAS oncogene family)
- LMAN1 (lectin, mannose binding 1)
- TM4SF1 (transmembrane 4 L six family member 1)
